# Genes Down-Regulated Upon ZFP mHtt Repressor Treatment In R6/2 Astrocytes PMID31619545

Organism: Homo sapiens
Source: Enrichr library HDSigDB Human 2021
Set type: gene signatures collected for Huntington's disease research
Resource: https://www.hdinhd.org/

Genes (140):
- ACSF2 (acyl-CoA synthetase family member 2)
- AK3 (adenylate kinase 3)
- ALDH2 (aldehyde dehydrogenase 2 family member)
- ANKRD29 (ankyrin repeat domain 29)
- ATP5PF (ATP synthase peripheral stalk subunit F6)
- AXL (AXL receptor tyrosine kinase)
- BAG3 (BAG cochaperone 3)
- BCCIP (BRCA2 and CDKN1A interacting protein)
- BCL6 (BCL6 transcription repressor)
- CA2 (carbonic anhydrase 2)
- CAPN2 (calpain 2)
- CASKIN1 (CASK interacting protein 1)
- CASKIN2 (CASK interacting protein 2)
- CCN1 (cellular communication network factor 1)
- CCND2 (cyclin D2)
- CCNG1 (cyclin G1)
- CD38 (CD38 molecule)
- CD63 (CD63 molecule)
- CHMP1B (charged multivesicular body protein 1B)
- CHRDL1 (chordin like 1)
- CHST2 (carbohydrate sulfotransferase 2)
- CHSY1 (chondroitin sulfate synthase 1)
- CKB (creatine kinase B)
- CLU (clusterin)
- COX4I2 (cytochrome c oxidase subunit 4I2)
- CPE (carboxypeptidase E)
- CPNE2 (copine 2)
- CTSD (cathepsin D)
- CTXND1 (cortexin domain containing 1)
- DAAM2 (dishevelled associated activator of morphogenesis 2)
- DCXR (dicarbonyl and L-xylulose reductase)
- DHRS3 (dehydrogenase/reductase 3)
- DUSP19 (dual specificity phosphatase 19)
- EDNRA (endothelin receptor type A)
- EFHD2 (EF-hand domain family member D2)
- EMC8 (ER membrane protein complex subunit 8)
- EPAS1 (endothelial PAS domain protein 1)
- EPHX1 (epoxide hydrolase 1)
- FAM20A (FAM20A golgi associated secretory pathway pseudokinase)
- FAM222B (family with sequence similarity 222 member B)
- FBXO2 (F-box protein 2)
- FCHSD2 (FCH and double SH3 domains 2)
- FGFR1 (fibroblast growth factor receptor 1)
- FIBP (FGF1 intracellular binding protein)
- FKBP2 (FKBP prolyl isomerase 2)
- FTH1 (ferritin heavy chain 1)
- GAREM2 (GRB2 associated regulator of MAPK1 subtype 2)
- GAS6 (growth arrest specific 6)
- GDF10 (growth differentiation factor 10)
- GFRA1 (GDNF family receptor alpha 1)
- GLUL (glutamate-ammonia ligase)
- GPAM (glycerol-3-phosphate acyltransferase, mitochondrial)
- HDDC3 (HD domain containing 3)
- HES5 (hes family bHLH transcription factor 5)
- HSPB8 (heat shock protein family B (small) member 8)
- ID1 (inhibitor of DNA binding 1)
- ID3 (inhibitor of DNA binding 3)
- IFT27 (intraflagellar transport 27)
- IRAK2 (interleukin 1 receptor associated kinase 2)
- JUN (Jun proto-oncogene, AP-1 transcription factor subunit)
- KCNE5 (potassium voltage-gated channel subfamily E regulatory subunit 5)
- KCTD5 (potassium channel tetramerization domain containing 5)
- KLHDC7A (kelch domain containing 7A)
- LAMTOR2 (late endosomal/lysosomal adaptor, MAPK and MTOR activator 2)
- LFNG (LFNG O-fucosylpeptide 3-beta-N-acetylglucosaminyltransferase)
- LRIG1 (leucine rich repeats and immunoglobulin like domains 1)
- LRRC58 (leucine rich repeat containing 58)
- LXN (latexin)
- MDM2 (MDM2 proto-oncogene)
- MFAP3L (microfibril associated protein 3 like)
- MRPL27 (mitochondrial ribosomal protein L27)
- MRPS6 (mitochondrial ribosomal protein S6)
- MSI1 (musashi RNA binding protein 1)
- NACC2 (NACC family member 2)
- NDST1 (N-deacetylase and N-sulfotransferase 1)
- NFIX (nuclear factor I X)
- NOTCH1 (notch receptor 1)
- NUDT3 (nudix hydrolase 3)
- OAF (out at first homolog)
- PAMR1 (peptidase domain containing associated with muscle regeneration 1)
- PHLPP1 (PH domain and leucine rich repeat protein phosphatase 1)
- PLEKHM1 (pleckstrin homology and RUN domain containing M1)
- PMM1 (phosphomannomutase 1)
- PMP22 (peripheral myelin protein 22)
- PNKD (PNKD metallo-beta-lactamase domain containing)
- POLR2E (RNA polymerase II, I and III subunit E)
- PPM1D (protein phosphatase, Mg2+/Mn2+ dependent 1D)
- PPP1R3C (protein phosphatase 1 regulatory subunit 3C)
- PPP2R5A (protein phosphatase 2 regulatory subunit B'alpha)
- PRR5 (proline rich 5)
- PTP4A2 (protein tyrosine phosphatase 4A2)
- PTPN12 (protein tyrosine phosphatase non-receptor type 12)
- RAP2A (RAP2A, member of RAS oncogene family)
- RGMA (repulsive guidance molecule BMP co-receptor a)
- RHOQ (ras homolog family member Q)
- RIDA (reactive intermediate imine deaminase A)
- RND3 (Rho family GTPase 3)
- RNF182 (ring finger protein 182)
- RPL17 (ribosomal protein L17)
- RPL3 (ribosomal protein L3)
- RPL32 (ribosomal protein L32)
- RPS19 (ribosomal protein S19)
- RPS24 (ribosomal protein S24)
- SAFB (scaffold attachment factor B)
- SCRG1 (stimulator of chondrogenesis 1)
- SEMA4B (semaphorin 4B)
- SH3PXD2B (SH3 and PX domains 2B)
- SHISA4 (shisa family member 4)
- SIK3 (SIK family kinase 3)
- SLC16A2 (solute carrier family 16 member 2)
- SLC27A1 (solute carrier family 27 member 1)
- SLC38A3 (solute carrier family 38 member 3)
- SLC41A1 (solute carrier family 41 member 1)
- SLC6A9 (solute carrier family 6 member 9)
- SLCO1C1 (solute carrier organic anion transporter family member 1C1)
- SMAD4 (SMAD family member 4)
- SOX9 (SRY-box transcription factor 9)
- SRPRA (SRP receptor subunit alpha)
- STOML2 (stomatin like 2)
- TBCEL (tubulin folding cofactor E like)
- TFCP2L1 (transcription factor CP2 like 1)
- TIMP4 (TIMP metallopeptidase inhibitor 4)
- TIPARP (TCDD inducible poly(ADP-ribose) polymerase)
- TMEM100 (transmembrane protein 100)
- TMEM176A (transmembrane protein 176A)
- TMEM176B (transmembrane protein 176B)
- TNFRSF19 (TNF receptor superfamily member 19)
- TNFRSF1A (TNF receptor superfamily member 1A)
- TOB1 (transducer of ERBB2, 1)
- TP53INP2 (tumor protein p53 inducible nuclear protein 2)
- TPP1 (tripeptidyl peptidase 1)
- TRIB2 (tribbles pseudokinase 2)
- TSLIG3A (tRNA splicing ligase complex subunit 3A)
- UBE2D1 (ubiquitin conjugating enzyme E2 D1)
- WFS1 (wolframin ER transmembrane glycoprotein)
- WIPI1 (WD repeat domain, phosphoinositide interacting 1)
- ZBED3 (zinc finger BED-type containing 3)
- ZFP36L1 (ZFP36 like 1 zinc finger CCCH-type)
- ZHX2 (zinc fingers and homeoboxes 2)
- ZNF652 (zinc finger protein 652)

Study: PMID:31619545
